Organism: Mus musculus
Source: Enrichr library TF Perturbations Followed by Expression
Set type: genes differentially expressed after knockdown, knockout, mutation or overexpression of the named gene
Resource: http://www.ncbi.nlm.nih.gov/geo/

Up-regulated or higher (188):
Kctd12, Rpl10a, Bnip3l, Nrgn, Igf1r, Rpl23a, Rplp2, Rpl36a, Rpl34, Cks2, Rps10, Cdkn1a, Cebpb, Rps20, Csgalnact2, Myb, Ube2h, Pebp1, Galk1, Aldoa, Rpl7, Tmsb4x, Rpl9, Rps15, Rps5,
Nop10, Rps17, Rps23, Rpsa, Gas5, Ncf1, Bsg, Prtn3, Rps18, Rpl23, Eef1a1, Rpl17, Ranbp1, Ifi27, Pstpip2, Mif, Mrpl24, Selenbp1, Cdc34, Id1, Fau, Banf1, Egln3, Pgam1, Cdk1,
Ints6l, Rpl10, Paics, Hk2, Rpl32, Gapdh, Rpl8, Cks1b, Rps11, Bnip3, Ccnb2, Slc2a3, Snrpg, Pygl, Macroh2a1, Hpse, Rpl12, Alox5ap, Polr2k, Gata2, Rps9, Tpi1, Hsp90ab1, Eef2, Rps27l,
Anp32b, Impdh2, MT2A, Phlda3, Rps7, Rpl11, Rpl18a, Eif4b, Rpl22, Hacd4, Rplp1, Fam162a, Cox7a2l, Nars1, Rpl26, Cytip, Rpl35a, Cd81, Alox5, Rps28, Rpl27, Mthfd2, Perp, Spi1, Nedd4,
Rpl15, Rps27a, Rbbp7, Snhg1, Lat, Rpl27a, Pgk1, Ap3s1, Rpl18, Rplp0, Nup62, Nup107, Rpl28, Lgals3bp, Eif3f, Eif4a2, Gypa, Prdx6, Asns, Copz1, Itgal, Rps2, Pigq, Rpl19, Tuba1b,
Naca, Rpl36, Npm1, Polr1d, Psat1, Glrx5, Trib3, Hspd1, Snhg8, Rpl4, Phgdh, Ubald2, Rpl3, Cap1, Emilin2, Atf4, Hprt1, Rps4x, Rpl41, Tcp1, Rpl6, Pkm, Rpl35, Lbr, Rpl13,
Pabpc1, Ctsz, Uba52, Eif4ebp1, Adgrg1, Gsr, Rps8, Fcgr4, Cct2, Rac2, Ero1a, Rpl5, Sars1, Noc4l, Snhg6, F13a1, Rack1, Rpl37a, Rps12, Myc, Rps26, Rpl7a, Ndufv3, Rpl14, Rps21,
Slc3a2, Ruvbl2, Birc5, C1qbp, Rpl24, Rpl13a, Mki67, Eef1b2, Rps14, Myl12b, Fcgr2b, Slc16a3, Rpl38

Down-regulated or lower (348):
Abhd16a, Abracl, Acadm, Ackr1, Acsl5, Actg1, Actn1, Actn4, Actr3, Adcy6, Afp, Aftph, Alb, Alox12, Ambp, Angpt1, Ano6, Anxa5, Ap2m1, Apoe, Apold1, Arhgdia, Arpc4, Arpc5, Asah1,
Atf3, Atosb, Atp1b3, Atp5pb, Atp6ap2, Atp6v0c, Atp6v0e, Atp8a1, B2m, Basp1, Bud31, C1qc, C3ar1, Cald1, Calr, Camk1, Capn2, Capns1, Cavin2, Ccnd2, Ccnjl, Cd151, Cd5l, Cd9, Cfl1,
Chst12, Ciao2a, Cited2, Ckb, Clec1b, Clic4, Cmas, Cndp2, Cnn2, Cnst, Col18a1, Coro1a, Cotl1, Creg1, CSF2RBP1, Csrp1, Ctbp1, Ctsb, Ctsd, Ctsl, Ctss, Cyb5a, Dhcr24, Dmac1, Dnajb11,
Dnajb4, Dok2, Dstn, Dusp1, Dusp3, Dusp4, Dynll1, Ebp, Edem1, Ehd3, Ehd4, Eif1, Emd, Endod1, Epor, Esam, F2r, F2rl3, F5, Fabp5, Fasn, Fcer1g, Fermt3, Fhod1, Fkbp1a,
Flna, Fos, Fth1, Fxyd5, Fyb1, Gabarap, Gadd45g, Galnt2, Gas2l1, Gclm, Gnaz, Gng11, Gp1ba, Gp1bb, Gp5, Gp9, Gpnmb, Gramd1c, Grn, Gsto1, Gstt1, Gucy1b1, GVINP1, Gypc, H19,
H1f2, H2bc4, H3f3b, Hacd1, Hectd1, Hexa, Hk1, Hmgcs1, Hps4, Hsp90b1, Hspa5, Idi1, Il5, Ilk, Inafm2, Inka1, Inpp5a, Insig1, Ipo11, Irag1, Irs2, Isg20, Itga2b, Itga6, Itgb3,
Jarid2, Jpt1, Kcnj5, Kcnk6, Mpp1, Klf2, Klf6, Krt18, Krt8, Lamp1, Lamp2, Lcp2, Lgals1, Lgals3, Lgals9, Lgalsl, Lgmn, Lims1, Lmna, Lmo2, Lpl, M6pr, Manf, Map2k3, Mapk6,
Mapkapk3, Max, Mef2c, Mid1ip1, Mkrn1, Mmrn1, Mpeg1, Mrtfa, Msrb1, Psap, Mtmr14, Myl12a, Myl6, Myl9, Mylk, Nckap1, Ndufa3, Nfkbia, Nlk, Nomo1, Nptn, Npy, Nr4a1, Tec, Nrros,
Nsf, Nucb1, Oat, Odc1, Ostm1, P2rx1, P2ry1, Parvb, Pdcl3, Pde5a, Pdlim7, Pf4, Pfn1, Phlda1, Plek, Plekho2, Pls1, Ppbp, Ppfia1, Ppib, Ppic, Ppif, Ppp1ca, Ppp1r18, Prdx1,
Prdx3, Prkab1, Prkar2b, Prkca, Pros1, Prr13, Prrt4, Psen2, Psmd8, Ptgs1, Ptpn12, Pttg1ip, Pxdc1, Rab27b, Rac1, Rap1a, Rasa3, Rasgrp2, Rbfa, Rbpms2, Rexo2, Rgs10, Rhob, Rida, Rnasek,
Rnf11, Zfp36, Rnf19b, Rnh1, Rragc, S100a10, S100a11, S100a6, Samd14, Saraf, Sat1, Scamp2, Scarb1, Sec14l2, Selenop, Selp, Septin9, Serf2, Serinc1, Serinc3, Serpine2, Spp1, Sh2b3, Sh3bgrl3, Slain2,
Slamf1, Slc14a1, Slc22a23, Slc24a3, Slc35b1, Slc44a2, Slc6a4, Smdt1, Smim3, Snap23, Snx3, Acat2, Spcs3, Sqle, Sqstm1, Srgn, Srxn1, Stt3b, Stx11, Tacc1, Tal1, Tbcb, Tbxas1, Tceal8, Me1,
Tes, Tfrc, Tgfb1, Tgfb1i1, Thbs1, Timp3, Tmbim6, Tmem14c, Tmem208, Tmem40, Tmem9b, Tmsb10, Tpm1, Tpm3, Tpm4, Tpst2, Tram1, Treml1, Tspan14, Ttr, Tuba1a, Tuba1c, Tuba4a, Tuba8, Tubb1,
Tubb2a, Tubb3, Twf2, Ubash3b, Ube2o, Ufsp1, Unc119, Usp18, Vav3, Vcl, Vcp, Vim, Vwf, Was, Wdr1, Yif1b, Ywhab, Ywhah, Ywhaz, Zdhhc9, Zfpm1, Zwint, Zyx

Gene set: GATA1 MUT MOUSE GSE2433 CREEDSID GENE 979
Study: GSE2433
